Organism: Homo sapiens
Source: Enrichr library LINCS L1000 Chem Pert
Set type: genes differentially expressed after treatment with a drug or compound
Resource: https://clue.io/

Up-regulated or higher (155):
PWP1, CASP6, ADSL, CDC40, GJD2, APOO, TRAPPC3, APOE, CPD, DGCR6L, CCND1, ARHGAP19, BRD3OS, B4GALT4, ELAC2, CAV1, ISYNA1, POU3F2, PRY, EZH2, EGR1, JPT2, CHMP6, UBR5, ABCA5,
CDKN2D, GTF2H3, COLGALT2, ECH1, PPFIBP2, KHDRBS3, IRS4, MPC2, ATXN10, LHX2, DDX31, CTDSP1, PTK2B, UBQLN2, BRAP, CFH, ARHGAP35, NPHP4, ABCA4, DAP, CYP2R1, HDC, PGGHG, GPC4, PATJ,
FAIM, ZWINT, CRBN, ANK2, ING1, BNC2, CAPG, HHLA1, AKT1, ACVR1, ARHGAP22, LMX1B, PRG4, GUF1, RAD50, VWA7, NUDT21, NR3C1, TCERG1, HEMK1, ALG12, ARPC2, BCR, NR0B2, IGHM,
COCH, NR1H2, RHOV, NPAT, CASC3, INF2, PKIG, EHD1, STIMATE, CLDN7, DCAF11, DHX9, ARID4A, IFT74, SEC63, ATP11A, REG1CP, LSM14A, STAT3, CAP2, APEH, CDC14A, NR0B1, JMJD7, FBXL12,
PLCE1, CCL25, HCG4B, URI1, FLJ42627, GAPDH, GRN, ABCA6, HFE, ABHD2, IGKC, P4HTM, CEP85, ANXA4, TCF20, APBA1, PLS1, KCNJ12, CCDC144A, ADAM18, GHR, KIF22, AHNAK, ACTL7A, ADCYAP1,
HOMER2, MPIG6B, GET1, PSMA7, BTBD3, FUBP1, CEP76, BIRC2, NKAPD1, GPR22, CKB, AASS, IGFBP1, TLCD3A, CD28, IRF7, HOXA11, GNL3L, ATP5F1D, IGSF9B, DLGAP2, APOC1, PPFIBP1, LOC644450, ARL4A,
FOXC2, PAX4, ENDOU, WASHC3, HNF4G

Down-regulated or lower (83):
HNRNPL, GFI1B, ELMO1, CDC25A, ABCC8, CDC14A, CACNA1I, ASB1, CAPNS1, LSR, AHCYL2, DPY19L2P2, RETREG2, PTPN1, ADGRE5, CEP57, GABRR2, PEBP1, AKAP10, EPRS1, HFE, CNTLN, APAF1, CRIPT, BCKDHB,
FAM149A, ALPG, NHLRC2, CDK10, PIN1, POU4F3, EIF4EBP1, ATP9A, BOP1, PTGS2, OXA1L, EML3, IHH, DLK2, ATP6V1D, EAF2, PRDM2, ARHGEF40, HOXA6, CENPC, ECEL1, CNOT6, STAT5B, HCN2, IL1R1,
EBP, ERLIN1, EGFR, HPCAL4, CR2, KCNK15, NR4A2, TNFRSF4, ATP5MJ, CDH18, KNOP1, OXCT1, RPL23AP7, FKBP4, ARID1A, OR10J1, DNPH1, AKAP1, NUMA1, PLXNC1, CEND1, NPRL2, ABCC6, CDC14B, CLOCK,
DLD, CAPRIN1, DAXX, KIT, RMC1, POU4F2, FGFR3, TBC1D31

Gene set: CPC008 A375 24H-vu0418934-2-10.0
